Organism: Homo sapiens
Source: Harmonizome dataset LINCS L1000 CMAP CRISPR Knockout Consensus Signatures
Set type: gene perturbation
Association: gene-gene associations by differential expression of gene A following perturbation of gene B
Measurement: gene expression by L1000 assay

Increased expression (248):
SYNGR3, RGS5, ISG15, TCIM, SPARCL1, JMJD6, MRPS16, IFI27, AGR2, GAS1, TSPAN13, FABP4, NEFH, ID3, ACKR3, DMD, PEG3, IGF2BP3, PTK2, HOPX, NLGN4X, SAMD4A, IFRD2, NFATC3, REEP1,
CXCL8, ABCA8, EGR2, PBX1, ANOS1, CDH5, LGALS3BP, CXCL5, RTN2, THBS4, VWF, XIC, MFAP2, ADGRG2, TNNC1, CEACAM5, PTCH1, ASPN, LAMA4, ARHGEF40, GABRE, SYNM, MRC2, PDZD2, EEF1A2,
MCL1, EFNA1, TMEM204, MAGEA1, RET, MAGEA12, NELL2, MYH10, COL15A1, GPX3, ID1, HOXB6, SPARC, HSPA1A, RASIP1, ARID4A, SIDT2, GBP1, DENND3, CRISPLD2, L1CAM, FZD10, ATF3, TFF3, COL5A2,
TSPAN8, HBEGF, ENTPD1, LAMA2, PTPRN2, FGFR1, MTUS1, DLK1, STK10, ASAP1, DLG5, FXYD3, PLS3, EPB41L3, PCSK5, GPRC5A, JPT1, SLCO2B1, CTNND1, HSPB8, DSG3, FILIP1L, TPBG, CCNA2, CLIC5,
AKR1B10, MPDZ, LIPG, CD14, PDGFRL, TENT5A, SERPINB4, CEACAM6, IER5, MAGED2, FABP5, ETS2, BMP2, IL32, SLC39A6, SORBS3, CD163, ATP2A2, PFKFB3, SPRY2, LAMB1, IFIT1, ITPRID2, SLC25A37, TNFRSF10B,
HOXB7, MKNK2, GPX2, C7, APOLD1, PIP, MAGEA4, DCHS1, NES, C1QA, NRCAM, MCAM, GUSBP3, KCTD12, FEZ1, SRPX2, MAGEA3, FSTL1, MAB21L2, MX1, NAMPT, MARCKS, CCT5, JUP, ISLR,
TUBB2B, GPR171, GPR65, PLXDC1, BCHE, ITK, NLRP2, C5AR1, FERMT2, CILP, PALLD, ANXA3, IRS2, TWIST1, MFAP5, BST2, CADM1, AOPEP, TFAP2C, RBMS1, SLC12A2, ZNF532, ADGRF5, DDX3X, MYBPC1,
NID2, RUNX3, LMAN1, LMCD1, S100A7, SNX24, RHOF, OAS1, RGCC, MSANTD2, RAPGEF5, CACNA2D2, MEN1, VCP, COLEC12, C1QB, LRP4, NOVA1, IGF1, POLR3G, ESR1, FBN1, PLCE1, CXADR, BCL3,
COL10A1, RNF4, FOXO1, ZNF185, PIK3C2B, SHCBP1, GALC, ANKS1A, A2M, PLAT, MAFB, SLC17A6, PXDN, SPRY4, RIN2, GAB2, PTGER4, TRIM14, WWTR1, HSPA6, SLC24A3, IFI16, PDE3B, FCGR2A, SLC1A1,
PACSIN3, CD93, SFRP4, LOXL2, STK17A, EDN3, JAM3, SIK1, FBXL12, CYP26B1, C3, IRS1, C1orf56, SEC61A1, EBI3, CX3CR1, CLDN5, ABCG2, ENO3, GMFG, MFAP4, OLFML3, PI3

Decreased expression (248):
ZDHHC6 AKR1C3 LTF CHI3L1 GLOD4 CRYM SIRT3 CA12 IPO13 TMEM158 GATM TATDN2 SCN3A JCHAIN SERPINE2 TPSAB1 GPNMB FAM171A1 WFDC2 CD200 BBOX1 ZBTB18 BCL11A USP7 ANPEP
AKR7A3 CSTA RPS4Y1 NPC2 CLDN10 BTF3P11 SORBS2 ARL8B APOBEC3G NRGN RASGRP1 IGFBP5 HNMT EMX2 PLAAT4 PITX3 CDC42EP3 CDH16 FAM117A ARPC4 AKR7A2 ANO10 ALDH2 FXYD2 LCN2
PPP1R3C OLFM4 ASRGL1 BCR S100A8 TIMM22 DDAH1 ANXA4 MYB LYN CEMIP CITED2 PLIN2 IFITM2 MSMB SLC3A1 CAPG CHPT1 PLAAT3 HPN SLC38A1 SYNE3 KL DNM1L SERPINA3
CRISP3 CNN3 DPP4 EPS8 LGALS2 AMDHD2 GCA NFKBIE TACSTD2 MAP2K5 IDH2 CPA3 MAMLD1 ALB PLPP3 UXT MMP7 NMU MET HPCAL1 REN UGP2 ODC1 AP3S1 CPM
DEPTOR IFITM3 KDM5D LRIF1 DACH1 SMURF2 CST6 HLA-DQA1 CRLF1 PPP1R1A SH3BP4 BLNK CLMN PDCD10 BET1 GMPR PRKCB TNFAIP8 PRDX3 CCL20 FAM149A TPD52L1 ACTR2 WTAP RASAL1
RIDA H1-0 LYL1 SIX3 PDP1 H2BC5 CD2AP TRIB2 PTK2B CDC20 DNALI1 SLC6A8 CHIT1 ARL4A MXI1 BPI AHDC1 GABRP SINHCAF GLO1 PEPD C1orf115 CEACAM8 KRAS NME5
MRPL49 DEPP1 MAOB CORO2B ASB13 RIMS3 ALDH8A1 ALOX5 SLCO4C1 EFHC2 AK5 PDZK1IP1 FGG PMEL ALDH3A2 RUBCNL ZNF395 MZB1 GARS1 DDN SSX2IP LGALS3 ERI2 PPIH CRBN
CACNA1A CTSA EMP3 CYBA CTSH GNG7 DAB2 SNRNP27 DEF8 A1CF CIAO3 ALG6 S100A2 IMPA2 REG3A NUPR1 ELANE LUM LDOC1 LOX SMAGP PBLD XYLT1 CKAP4 PRODH
RRAGC DCT LRRC8B TMT1A H2AC8 AP5M1 GPR88 NDUFV2 ANKRD28 SLC17A3 CRIPT TESK2 NOC3L CYFIP2 UMOD VPREB3 GLUD1 BIK ROPN1B CRYL1 PLCB1 MS4A3 MAD1L1 VTCN1 GALNT1
MKKS HBD PENK PLPPR1 STEAP1 BTK NFE2 MFAP3L CD9 SOSTDC1 CDHR1 EZR ANO3 POLR2D BHMT2 CYP1B1 PLCL2 TST TRAPPC2L PCP4 UGT2B28 FCMR PARM1

Gene list: VSIG2
V-set and immunoglobulin domain containing 2 (NCBI Entrez Gene Database, 23584)
Link: https://ncbi.nlm.nih.gov/gene/23584
